Compound: memantine
Species: Homo sapiens
Database: DSigDB
Evidence: expression signature from Connectivity Map microarrays

Down in HL60 cells (1):
MDM4

Up in HL60 cells (1):
LINC00273

Up in PC3 cells (4):
- HERPUD1 (homocysteine inducible ER protein with ubiquitin like domain 1)
- DNAJB9 (DnaJ heat shock protein family (Hsp40) member B9)
- CHM (CHM Rab escort protein)
- LMAN1 (lectin, mannose binding 1)
